Set: Mir-3960 Anticancer Caffeic Phenethyl GSE152167 1
Species: Mus musculus
Database: Enrichr library RNAseq Automatic GEO Signatures Mouse
Study: GSE152167
Set type: genes differentially expressed between conditions of a GEO RNA-seq study

Up-regulated or higher (250):
Adm, Afap1l1, Ak4, Aktip, Aldh1l2, Amigo2, Ankzf1, Apln, Arhgap26, Arhgap45, Arhgef2, Arid3b, Arvcf, Asns, Atf3, Atg16l2, Atosb, B3gnt4, Baiap3, Bcl2l2, Bcorl1, Bhlhe40, Bhlhe41, Bnip3, Bnip3l,
Bnip3l-ps, Ccdc191, Ccdc24, Cchcr1, Ccl5, Ccn2, Cdk18, Cdkn1a, Cebpg, Celf2, Cfap69, Chac1, Chst11, Cic, Cited2, Cnot8, Cntnap1, Crabp2, Cyld, Ddit3, Dhx32, Dipk2a, Dnajb9, Dpysl2, Dusp1,
Dusp10, Dusp5, Dusp6, Edn1, Efemp2, Efna3, Egln1, Egln3, Egr1, Egr4, Epha3, Ero1a, Errfi1, Etv5, Fam13a, Fam219a, Fbxo42, Fer1l4, Fgf11, Fos, Fosb, Foxd1, Fst, Fyn, Fzd1,
Fzd8, Gab2, Gad1, Gadd45a, Gars1, Gbe1, Gclc, Gfpt1, GM10172, Gm12328, Gm14239, Gm15790, Gm15936, Gm16439, Gm5049, Gm5267, Gm7694, Gm8709, Gm9038, Gpr155, Gprc5a, Gpt2, Grb10, Gsg1l, Gys1,
Hcn3, Herpud1, Hey1, Hk2, Hoxa13, Hoxb9, Hspa5, Ifih1, Ifit2, Igfbp3, Ing2, Inhbe, Insig2, Ipcef1, Irs2, Jag1, Jun, Kctd11, Kctd15, Kctd16, Kdm6b, Kdm7a, Kif21b, Klf4, Krcc1,
Lbh, Lgals8, Lox, Loxl2, Lrrc75a, Lurap1l, Maco1, Maff, Mamld1, Map3k15, Mid2, Mix23, Mnmip1, Mocos, Mpp2, Mthfd2, Mxi1, Myzap, Nampt, Nfe2l1, Niban1, Nim1k, Nog, Nr4a2, Nrg4,
Lnpk, Nyap1, Orai3, Osbpl6, Otud1, Pafah1b1-ps1, Pcdh1, Pck2, Pdk1, Pex3, Pfkfb4, Phf21a, Pias2, Pigx, Pjvk, Plekha8, Plin2, Plxnb3, Pofut4, Ppfia4, Ppl, Ppp1r16a, Ppp2r5b, Prdm6, Prkag2,
Psat1, Ptger4, Ptx3, Pxk, Rab20, Rab27a, Rab6b, Rap1gap, Rcor2, Rhebl1, Rimkla, Riok3, Rnf24, Rora, RP24-306C18.10, Rragd, Runx1, Runx3, Samd4, Sec14l4, Sec24d, Sema4b, Serpine1, Sesn2, Sgk1,
Sgpp2, Sgsm2, Sh3bp2, Shox2, Slc1a1, Slc1a3, Slc1a4, Slc26a6, Slc2a3, Slc30a1, Slc31a1, Slc6a9, Slc7a11, Slco4a1, Snx33, Sox9, Spry1, Stc1, Stc2, Syt7, Syvn1, Taf9, Tbc1d20, Tbc1d8b, Tbx15,
Tcaf2, Tcaf3, Tnfaip2, Tnfaip3, Tnfaip6, Tob1, Tpbg, Trib1, Trim36, Tspyl2, Ttyh3, Uap1l1, Ulk1, Unc5b, Uprt, Vegfa, Vldlr, Wipf2, Wwtr1, Ypel5, Zcchc24, Zfp36l1, Zfp395, Zmynd12, Zswim5

Down-regulated or lower (250):
Rpl17-ps4, Cfap157, Ncapd2, Arhgef39, Cd24a, Srsf2, Gm14150, Kcnh3, Wdr3, Riok1, Usp4, Gcfc2, Bpnt1, Bub1, Tmc5, Ccnf, Tomm40l, Zfp830, Ddx31, Celf3, Dph1, Rgs3, Kcnk5, Arl6ip1, Gas1,
Dgat2, Oip5, Aurka, Mmachc, Pak1ip1, Sqle, Tpx2, Acly, Kif4-ps, Troap, Ndc80, Nif3l1, Btf3-ps17, Brd8, Kif20a, Gm13350, Cdca3, Ccnd3, Gm5620, Tacc3, Glis1, Tardbp, Gm6089, Ccn1, Cherp,
Astn2, Gm11223, Racgap1, Hspa8, Pttg1, Phldb1, Pdss1, Cenpf, Bub1b, Eif4a3, Gm9797, Gm7856, Fam72a, Fggy, Gpsm2, Bcs1l, Ppp2r3c, Actr5, Mypn, Plk1, Pknox1, Knop1, Dlx2, Atp5mg, Arfrp1,
Zbtb16, Gm37784, Nop2, Ddx10, Smtn, Acat2, Nol6, Tfap4, Kri1, Kif23, Kif2c, Gnpda1, Gm28047, Scnn1a, Ube2s, Aqp1, Ngdn, Ckap5, Prc1, Wnt5a, Hspa2, Kif22, Gm6781, Kcnd3, Bmp4,
Taf5, Lypd6b, Hmgb3, Gm6184, Ubiad1, Tex10, Dkk1, Ldlrad4, E2f5, Nipal1, Cluh, H1f10, Wdr77, H1f0, Cc2d2a, Gm11854, Depdc1b, Csl, Gm7162, Rcl1, Riox1, Spring1, Stac2, Tob2, Pif1,
Srf, Incenp, Hnrnpf, Foxq1, Aurkb, Wnt7b, Timm29, Gm13437, Kif4, Pno1, Lig3, Rhobtb1, Akap1, Ahrr, Srsf3-ps, Sapcd2, Tmem60, Gm11957, Palmd, Dab1, Gm5913, Gm5644, Srebf2, Fam221b, Cables1,
Taf7, Ptrh2, Cdkn3, Asf1a, Lss, Rnf26rt, Rars1, Gtf2ird1, Glul, Gm4870, Ccnb2, Insig1, Gm12479, Gm13649, Ubtf, Srd5a3, Nsdhl, Triap1, Cdkn1b, Tiparp, Hmmr, Setd6, Dcaf1, Hspa1l, Lmnb1,
Gm13176, Gm8337, Wnt7a, Nop56, Mybbp1a, Cdc20, Chchd7, Aldh1b1, Sack1d, Cep89, Eloa, Pprc1, Ehf, H2bc3, Scly, Tle4, Pde2a, Gata2, Chmp1b, Gm42715, Usp21, Mex3a, Nop16, Pdcd11, Nup35,
Tubb4b-ps1, Tpra1, Mxd3, Dcaf7, Stard8, Hspa4, Dock3, Tfap2a, Zfp207, Gtpbp4, Jade2, Utp20, Hspa1b, Seh1l, Cct2, Gm7067, Gm10110, Pars2, Ddr1, Actl6a, Rnf44, Tfcp2, Gtf3c2, Cactin, Zfp526,
Pcdhgc3, Tsfm, Map2k6, Gm13414, Ccna2, Sdr16c5, Tmppe, Utp6, Epgn, Opn3, Ddx23, Gm19086, Arhgap17, Psrc1, Gm16436, Ttc39c, Cks2, Id3, Hspe1, Ncaph, Idi1-ps5, Pabpc4, Atoh8, Reln, Sf3b3
